Organism: Homo sapiens
Source: DSigDB
Evidence: expression signature from Connectivity Map microarrays

Down in HL60 cells (1):
- TAF15 (TATA-box binding protein associated factor 15)

Up in MCF7 cells (1):
LINC00273

Compound: calcium folinate
